okadaic-acid
Homo sapiens, Harmonizome dataset LINCS L1000 CMAP Chemical Perturbation Consensus Signatures

Set type: small molecule perturbation
Association: gene-small molecule associations by differential expression of gene following small molecule perturbation
Measurement: gene expression by L1000 assay

Increased expression (66):
- FOS (Fos proto-oncogene, AP-1 transcription factor subunit)
- EGR1 (early growth response 1)
- ID2 (inhibitor of DNA binding 2)
- FOSB (FosB proto-oncogene, AP-1 transcription factor subunit)
- NFKBIA (NFKB inhibitor alpha)
- GADD45B (growth arrest and DNA damage inducible beta)
- CXCR4 (C-X-C motif chemokine receptor 4)
- JUNB (JunB proto-oncogene, AP-1 transcription factor subunit)
- NR4A2 (nuclear receptor subfamily 4 group A member 2)
- HES1 (hes family bHLH transcription factor 1)
- BTG2 (BTG anti-proliferation factor 2)
- ZFP36 (ZFP36 zinc finger CCCH-type)
- JUN (Jun proto-oncogene, AP-1 transcription factor subunit)
- TIPARP (TCDD inducible poly(ADP-ribose) polymerase)
- IER2 (immediate early response 2)
- NR4A1 (nuclear receptor subfamily 4 group A member 1)
- PMAIP1 (phorbol-12-myristate-13-acetate-induced protein 1)
- BAMBI (BMP and activin membrane bound inhibitor)
- PIK3R3 (phosphoinositide-3-kinase regulatory subunit 3)
- ATF3 (activating transcription factor 3)
- EGR3 (early growth response 3)
- CCNA2 (cyclin A2)
- GAPDH (glyceraldehyde-3-phosphate dehydrogenase)
- SIK1 (salt inducible kinase 1)
- MCM2 (minichromosome maintenance complex component 2)
- EZH2 (enhancer of zeste 2 polycomb repressive complex 2 subunit)
- DUSP2 (dual specificity phosphatase 2)
- KLF6 (KLF transcription factor 6)
- NR4A3 (nuclear receptor subfamily 4 group A member 3)
- MCL1 (MCL1 apoptosis regulator, BCL2 family member)
- RHOB (ras homolog family member B)
- APOLD1 (apolipoprotein L domain containing 1)
- CXCL2 (C-X-C motif chemokine ligand 2)
- ZC3H12A (zinc finger CCCH-type containing 12A)
- KLHL21 (kelch like family member 21)
- SOCS3 (suppressor of cytokine signaling 3)
- TOB2 (transducer of ERBB2, 2)
- TRIB1 (tribbles pseudokinase 1)
- MIR22HG (MIR22 host gene)
- DUSP1 (dual specificity phosphatase 1)
- KDM5B (lysine demethylase 5B)
- RGS1 (regulator of G protein signaling 1)
- MAP3K8 (mitogen-activated protein kinase kinase kinase 8)
- KLF2 (KLF transcription factor 2)
- KLF4 (KLF transcription factor 4)
- ALAS1 (5'-aminolevulinate synthase 1)
- GADD45G (growth arrest and DNA damage inducible gamma)
- CEBPA (CCAAT enhancer binding protein alpha)
- HBEGF (heparin binding EGF like growth factor)
- CBR3 (carbonyl reductase 3)
- PPP1R15A (protein phosphatase 1 regulatory subunit 15A)
- INSIG1 (insulin induced gene 1)
- RGS2 (regulator of G protein signaling 2)
- CEMIP2 (cell migration inducing hyaluronidase 2)
- KLF10 (KLF transcription factor 10)
- TOB1 (transducer of ERBB2, 1)
- RND1 (Rho family GTPase 1)
- CXCL3 (C-X-C motif chemokine ligand 3)
- MAT2A (methionine adenosyltransferase 2A)
- IER5 (immediate early response 5)
- PLAUR (plasminogen activator, urokinase receptor)
- IP6K2 (inositol hexakisphosphate kinase 2)
- PFKFB3 (6-phosphofructo-2-kinase/fructose-2,6-biphosphatase 3)
- IER3 (immediate early response 3)
- KIF23 (kinesin family member 23)
- IVNS1ABP (influenza virus NS1A binding protein)

Decreased expression (10):
- TOP2A (DNA topoisomerase II alpha)
- CSNK2B (casein kinase 2 beta)
- PTGES (prostaglandin E synthase)
- SRPRB (SRP receptor subunit beta)
- ST20 (suppressor of tumorigenicity 20)
- TOPBP1 (DNA topoisomerase II binding protein 1)
- TMEM33 (transmembrane protein 33)
- SLC22A5 (solute carrier family 22 member 5)
- GRB10 (growth factor receptor bound protein 10)
- XPOT (exportin for tRNA)
